# 6hr diethyl maleate

Organism: Rattus norvegicus
Source: Enrichr library TG GATES 2020
Set type: genes differentially expressed in rat or human cells and tissues after a compound
Resource: https://toxico.nibiohn.go.jp/english/

Genes (1191):
Ppp1r3b, Smoc1, Ddx20, Cyp26b1, Klf12, Kctd5, Tmem106b, Afap1l2, Ppm1g, Lysmd4, Mars1, Brf2, Dcun1d2, Pdzrn3, Nop2, Wdr46, Rdh13, Adipor2, Nras, Zfp780b, Maf1, Arhgap18, Ubr2, Slc7a11, Lmo4,
Trmt6, Meis2, Nop9, LOC100910558, Srxn1, Spidr, Cisd2, Ciapin1, Zranb2, 4933427D14Rikl, Mpdz, Tp53i13, Wasl, Rtp4, Fbxo30, Mylk, Stx2, Exosc1, Tm9sf3, Atp1b1, Mphosph6, Khdrbs3, Dennd1b, Agrn, Polr1g,
Emp2, Nr3c1, Gbgt1, Mphosph10, Pes1, Fyb1, Nck2, Trib3, Ccng2, Slc38a9, Utp4, Apex1, Bcar1, Sptssa, Rapgef4, Agpat5, Tnk2, TRIM34B, Ppfibp2, Nfia, Gskip, Shank2, ZNF182, Calcrl, Pwwp3a,
Marcks, Enpp4, Tnfaip2, Nob1, Smg5, Trip11, LOC100361067, Mthfr, Bbs5, Mrm3, Slc16a12, Ncor1, Ppp2r2b, Rbm39, Ddx28, Tle2, Polr1e, Ttc3, Tatdn2, Slc12a7, Atp2a2, Eif3c, Veph1, Prpf4b, Noa1,
Tmem11, Gde1, Ireb2, Cdc42ep3, Carhsp1, Tgs1, Urb1, Jak3, Nfyb, Phgdh, Plxnb1, Lcp2, Ranbp17, LOC102557498, Map3k6, Ddx50, Saxo6, Hes6, Wdr43, Arhgap6, Fmo2, Tef, Cds2, Thnsl1, Tp53bp1,
Prkcz, Purg, Rrbp1, Atosa, Kpna4, Med12, Stab1, Sec16b, Fut1, Zmynd8, Jup, Inhba, Rtl6, Elovl6, DENN2B, Arhgap30, Dock11, Scaper, Hltf, Dpm1, Slc46a3, Fhl2, Qsox2, Irx1, LOC102555377,
Sec31a, Hnrnpm, Nabp1, Tcea3, Nat10, Sec14l2, Abtb1, Mapkapk2, Bzw2, Afg1l, Fzr1, Trim5, Gsap, Tsr1, Mcrip2, Plek, Sh3bgrl, Itfg2, Etv3, Crem, Il13ra2, Eif2ak4, Fitm2, Msh3, Gch1,
Cyfip2, Irgm2, Adar, Eif4e3, Irf2bp1, Bnip3, Klhl13, Zfp703, Cavin3, Fbxl17l1, Josd1, Zfp764l1, LOC102555928, Sox6, Copg2, Sfxn5, Cux1, Ier3, Lix1l, Ppan, Keap1, Rnps1, E2f5, Foxa1, Tmed9,
Noc2l, Bmp5, Srfbp1, Gucy1b2, Arhgef10l, Pbx2, Plgrkt, Heatr5a, St8sia3, Hsd17b2, Ctdsp2, Rrp15, Gabarapl1, Apol7a, Rbms1, Sema4a, Ncdn, Bcat2, Nmd3, Rftn1, Pabpn1, Gpn2, Abcd4, Riox1, Rrp7a,
Tbl1xr1, Rreb1, Rab27a, Ankrd49, Mvd, Ssh3, Dbr1, Dnajc21, Slc19a1, Rfc1, Mettl13, Adcy6, Uspl1, R3hdm2, Wdr70, Uba2, Anapc16, Fahd1, Pla2g12a, Krt79, Rrp1b, Ubtd2, C5h1orf50, Plpbp, Kat2a, Fra10ac1,
Ift46, Clk2, Cited2, Shld2, Hyls1, Prmt2ip, Rcc2, Spart, Slc1a4, Tnfrsf1b, Cnrip1, Tbc1d31, Actr2-ps1, Galnt18, Idh3a, LOC100912031, Casp8, Syne2, Cxcl12, Nol11, Ctu2, Gclc, Adam17, Ssbp3, Ppp2r3c,
Ss18, Dnaaf9, Dus4l, Gucd1, Slfn5, Aplp2, Pip4p2, Timm8a1, Tnfaip3, Cc2d2a, LOC134484068, Vps13b, Sars1, Setd4, Sorl1, St3gal1, Zfyve21, Tfb2m, Slc7a1, Gnl2, Il33, Zcchc24, Emc6, Smlr1, Trim45,
Pamr1, Otud7b, Gbp2, AMD2, Gpat4, Tfap4, Inmt, Asph, Hdhd3, Sppl2a, Riok3, C5h1orf210, Pip4k2a, Zfp622, Usp18, Naa16, Parp11, Zfp386, Akap7, Fgr, Arap1, Ltv1, Heatr1, Nfe2, Akap9,
Prr5, Imp3, Dapk2, Tmem185b, LOC100909928, Tra2a, Pak1, Phkb, Apobec1, Nop56, Utp18, Nle1, Zmynd19, Dpysl2, C2cd2l, Phf23, Gne, Tet2, Golm1, Lin7a, Nr1i3, Nopchap1, Ifit1, Kat2b, Ifi35,
Pgpep1, Slco2a1, Gcc2, Prkdc, Mdm2, Mbnl2, Mak16, Trim37, Clec2d2l2, Lcp1, Rps6ka3, Sirpa, Fxyd1, Pus3, Nectin1, Slc10a2, Tfcp2, Armcx3, Sf3a1, Sc5d, Ctdp1, Foxa3, Ap1s2, Slco1a6, Il15,
Zdhhc13, Ftsj3, RT1-S3, Ints6l, Polr3g, Parp2, Gtf3c1, Gatb, Brix1, Ago2, Rnf141, Rbm26, Chka, Lrat, Hexim1, Pigh, Brcc3-ps7, Mrto4, Ccl24, Lgals8, Zbtb4, Fdft1, Rnf138, Pcgf6, Reps2,
Crppa, Sema4g, Nhsl2, Ehbp1, Ganc, Chi3l1, Sac3d1, Oas1a, Tspan8, MFSD14A, Dcaf8, Plxna2, Arl13b, Ptcd1, Map3k12, Tmem201, Lyar, Efcab7, Stat1, Manba, Zfp568, Plcl2, Foxp1, Timm9, Igtp,
Ptprf, Lgals3, Cyp26a1, Id1, EIF3J1, Acer2, LOC100910237, Mgll, Gtf2h1, Eif2ak2, Cpa1, Crybg2, Igf2r, Rassf6, Prr3, Pcna, Rrp9, Lztfl1, C1h19orf12, Nup54, Strn, Gmps, Zfp800, Ctsl, Tm2d3,
Med31, Osgin1, Rnls, Akr7a3, Paqr7, Ntng1, Elapor1, Ino80e, Ccdc86, Iars1, Nol8, Tstd3, Spast, Mex3b, Zfp467, Bop1, Foxo1, Stac3, Smarca2, Nolc1, LOC102555644, Tceal1, Serinc5, Wwp2, Armc9,
Gsr, Phf6, Pak1ip1, Prmt5, Txnrd1, Gnl3, Nudt18, Eef1akmt2, Kti12, Mrpl47, Dph5, Nop58, Psd3, Pik3ap1, Asf1a, Nrg1, Epg5, Ywhag, Emcn, Arhgap24, Ephx1, Plekha8, Ipo5, Dgcr8, Atrn,
Isg15, Rig1, Paxip1, Cinp, Dhx58, Psph, Ghitm, Dusp19, Lig3, Xpot, Ppm1h, Serpinb9, Aatf, Ptprs, Ankrd46, Yipf2, Abcc4, Slc20a1, P2rx4, Mapk9, Ctc1, Il1rn, Ppcs, Pparg, Myadm,
Smtnl2, Rnf4, ZNF25, Ifi44l, Trpm7, Garin5a, Slc22a8, Zfp609, Myo18a, Inpp5f, Capn5, Mybbp1a, Prdm10, Ctps1, Nectin2, Bcl6b, Abi2, Cep164, Hpdl, Trub1, Zfp574, Plxnd1, Acox3, Rgs5, Prelid3b,
Mrnip, Fndc3a, Clcn6, Psmd5, Mrpl51, Ddx21, Entpd5, LOC102547700, Adh4, C8h11orf65, Tmem263, LOC100912151, Gtpbp4, Asrgl1, Gart, Tp53rkb, Ttbk2, Cdk8, Fgfr2, Acacb, Tram1, Tyk2, Zfp207, Idi1, Rnf151,
Wdr12, Znrf2, Ldaf1, Abca1, Dglucy, Dmac2l, Corin, Slc25a45, Cyp3a9, Rif1, Cgnl1, Krr1, Ntmt1, Gclm, Rerg, Ddx18, Sqstm1, Ptpn3, Sardh, Acly, Plekha1, Iftap, Pcsk9, Pdcd4, Srsf4,
Yars1, Slc35d2, Gpr37, Crb3, Zmat1, Bag5, Zbtb38, Rpl7l1, Lhfpl2, Erg28, Me1, Tubb3, Tmem86a, H6pd, Zfp213, Cobl, Cdr2, Oaf, Lmo7, Kdm8, Pisd, Slc29a1, Slc4a4, Glt8d1, Slc17a3,
Trim23, Spon2, Plekhg3, Tmem41a, Creld2, Spsb1, Nxt1, Cpap, Raph1, Utp15, Rita1, Kctd6, Eif4e2, Nme7, Magi3, Cep76, Cxcl11, Fam117a, Anp32a, Tmem147, Cebpz, Ly75, Caprin2, Frmpd4, Zmym5,
Plin3, Tmem67, Rpp25, Ugp2, Eva1a, Ldlr, Trmt10c, Pomk, Sdad1, Anks4b, Htatip2, Prrc1, Bbs2, Pla2g4a, Pdxp, Wdr74, LOC102552369, Umps, Chd1, Islr, Taf4b, Pprc1, Rpf2, Psat1, Wwc3,
Grb10, Srpk1, Rpa2, Polr1b, Zfp958l1, Nqo2, Per2, Eif4ebp1, Atp8b1, LOC102554630, Dhx32, Gpr155, Hmgcr, Fgfr1op2, Ltbp4, Afg3l2, Patj, Snx24, Zfp758, Lepr, Plaur, Tcerg1, Pdcd2l, LOC102554796, Plau, Clip2,
Ppp2r2d, Khnyn, Rcbtb2, Mmp2, Nktr, Zbtb43, Slc25a33, Pycard, Peli2, Irx3, Cgn, Macf1, Pnpla3, L2hgdh, Tfe3, Hsd17b7, Prmt7, Nek4, Mettl15, Ube2g2, Wipf1, Lrp1, Rpap3, Pbrm1, Fmo5,
Rint1, Onecut2, Zmym6, Fgf21, Pa2g4, Abca3, Slc6a9, Ccdc93, Rbp7, Wnk1, Sult1e1, Eif1a, Rnf8, Ccnd2, Shroom3, Tank, Nfat5, Sox4, Ogt, S1pr2, Ahctf1, Ube2b, Otud4, Kdr, Cngb1,
Arhgef19, Zc3h8, Ccdc149, Smc2, Hnrnpa2b1, B3gnt2, RT1-T24-4, Fam32a, Pcnx4, Cryl1, Pstk, Eef1e1, Arih2, Fn3krp, 2610008E11Rikl, Cars1, Pik3c2g, Sh3yl1, Pklr, Lyst, Cd47, Polr1c, Dhx40, Ttc27, Asphd1,
Slc38a3, Fasn, Pgam5, Slc49a4, Ubl4a, Slc22a25, Tmem62, Poglut3, Rbm34, Daam1, Mrpl12, Arfgap3, Pdgfrb, Dtx3l, Abhd5, Brwd3, Copg1, Cgrrf1, Xiap, Hycc2, Myo6, Akr1b15, Ddx10, Tep1, Tmem268,
Pwp2, Thop1, Fam149a, Gtf3c4, LOC102554695, Lysmd2, Polr1f, Gas6, Fam89b, Sorbs2, Vasn, Ncald, Tsen54, Ugdh, Mapkapk3, Jagn1, Stk4, Slc9a6, Zfp770, Rabl2, Gpr108, Parp14, Pinx1, Plpp3, Ptprc,
Trim27, Retreg1, Aebp2, Ccdc66, Rb1, Rgl1, Xpo5, Prim2, Zfc3h1, Apbb1ip, Pvr, Atp11a, Cxcl1, IRGM1, Ldb2, Ddb2, Pcgf5, Snx15, Zeb2, Nap1l1, Ell2, Pde6d, Hlcs, Pmepa1, Sh3bp5,
Tcf7l2, Acss2, Siva1, Mtmr4, Clock, Vsig10, L3mbtl2, Irf9, Cdkn1a, Slc35e3, Golgb1, Eif1-ps3, Cyp4f4, Fn3k, Ccnyl1, Lrp2, Wdr91, Anapc2, Zbtb35, Homer1, Znrd2, Mppe1, Nacc2, Ift25, Amigo3,
Yeats4, Maff, Map3k20, Btaf1, Tomm20, Ift88, Syncrip, Nr2c2ap, Nop14, Nagk, Cdc23, Gask1b, Vps33a, Gbp7, Tppp, Tra2b, Tomm5, Abcc6, Stt3a, C1h19orf48, Exoc8, Msmo1, Zfhx4, Gar1, Itsn1,
Psma7, Rhbdd1, Mrps2, Dnmbp, Zfp451, Usp36, Dot1l, Aldh5a1, Polr3e, Pias3, Cipc, Zfp90, Stat2, Trmt61a, Prickle1, Nudt4, Atg16l1, Hykk, Tnrc6b, Gls, Glyctk, Snx10, Nrep, Tma16, Slc43a1,
Med23, Akap5, Oaz2, Hmox1, Cep250, Btbd2, Pmp22, Klhdc7a, LOC102550246, Xpnpep2, Anks1a, Fam89a, Rin2, Dab1, Creg1, Tyw1, Parp9, Rbm5, Nudt22, Pik3r4, Prkag2, Sulf2, Junb, Tex10, Nupr1,
Ifi44, Ints4, Tut1, Wdr75, Ap3m1, LOC102554026, Epb41l5, Jmjd6, Nup153, Rpusd3, Crcp, Kif3a, Cav2, Apol9a, P2rx7, Zfp672, Lrp5, Ifih1, Golph3l, Atf1, Adpgk, Abcd3, Col4a5, Macir, Zftraf1,
Tnfrsf11b, Chlsn, LOC100909675, Acyp1, Gsdmd, Utp14a, Tent5a, Pld1, Tmem164, Zpr1, Usp10, Pno1, Nol12, Zfhx3, Lhx2, Gsta3, Naaa, Dimt1, Ift140, Ocrl, Aen, Rtn4rl1, Rrs1, Reck, Fcgr3a,
Tsku, Palmd, Fosl2, Erbb3, Rabgap1l, Prkaa1, Zfp639, Cpt2, Mapk6, Rab5if, Map4k3, Tet3, Abhd13, Helz2, Cep170, Eaf1, Dkc1, Cfhr4, Ankrd2, Nefl, Frk, Eif2b3, C13h1orf115, Nufip1, Xtbd1,
GM50478, Ccne1, Cnksr3, Lims2, Eogt, Sema6a, Rrp12, Mtus1, Sdc4, Rab40b, Flot1, Dock10, Zfp385a, Evi5, Acat2, Zzz3, Atad3a, Bltp3a, Alkbh4, Ddx27, Fam167b, Lgsn, Nab2, Rrp8, Aimp2,
Herc2, Fzd1, Hsp90ab1, Ndufaf4, Gstp1, Esrrg, Polr1d, Nol9, Ccnl2, Slc9a9, Ppia, Tnfrsf12a, Usp3, Utp3, Dsg2, Zfand5, Ifrd2, Meis1, Asns, Lamc1, Gpatch4, Ube2h, Sorbs1, Zfyve26, Tut4,
P2rx5, Dnajc2, Ttc8, Pcsk6, Cyyr1, Gmppb, Clec4a1, Ift81, Ptprb, Per3, B3gat3, Ppat, Vav2, Tmem222, Spata13, Rsad2, Grhl1, Nrp1, Mios, Tgfa, Phf21a, Arsl, St6galnac3, Otud6b, Arhgap26,
Ucn2, Tomm70, Slc48a1, Nip7, Tubb6, Sash1, Riok2, Gtpbp1, Minpp1, Foxh1, Tlr4, Sltm, Zfp704, Lilra5, Tnrc18, Sirt3, Zdhhc7, Senp7, Ca1, Noc4l, Lurap1l, Nfil3, Ccnd1, Ak6, Nop16,
Ldlrad4, Prmt3, LOC102546432, Nsdhl, Impdh2, Akap1, Mx2, Nmi, Hyal2, Rgs16, Rnf213, Exosc2, Lima1, Spink1, C2cd5, Unc5cl, Timcc, Slc3a2, Hmgcs1, Wasf1, Lrrn3, Pus1, Mturn, Wdr3, Rfx7,
Mapre3, Mecom, Zdhhc23, C15h14orf93, Eapp, Hspb8, Fgfr3, Aldoa, Atxn7l1, Stard4, Plce1, Sgpl1, NAIP3, Kcmf1, Nup93, Gemin4, Taf11l1, Bmp6, Ocln, Bysl, Ccdc127, Zfand2a, Utp25, Smn1, Impact,
Nifk, Rab38, Rnf181, Phldb2, Nol10, Pola1, Rnmt, Helz, Ddx31, Hnrnpu, Alkbh1, Epb41, Parp12, Ptprj
